# VU-0238429

Organism: Homo sapiens
Source: Enrichr library LINCS L1000 Chem Pert Consensus Sigs
Set type: genes differentially expressed after treatment with a drug or compound
Resource: https://maayanlab.cloud/sigcom-lincs/#/Download

Up-regulated or higher (244):
ACKR1, ADGRG2, ADH1B, ADIPOQ, ADRB2, AKAP12, ALB, ALG5, ANP32B, ANXA3, AOX1, APOB, APOC3, AREG, ASS1, ASXL2, ATF3, ATG3, ATMIN, AURKA, B4GALT3, BIRC2, BIRC3, C2CD2, C7,
CAPN15, CAPN2, CAV1, CAVIN1, CCND1, CD163, CDC20, CDV3, CEBPB, CENPE, CHAC1, CHRDL1, CIAO3, CIAPIN1, CIDEC, CLTB, CRISP3, CTPS1, CTSG, CTSZ, CUL1, CXCL12, CXCL2, CXCL3, CYTL1,
DDX10, DDX21, DHDDS, DIMT1, DKC1, DPH2, DSG3, DUSP7, E2F2, ECPAS, EFL1, EIF2S1, EIF3A, EIF3B, EIF3J, ELF5, ELK3, ELL2, EMP1, EPHA2, ETS1, F3, FABP4, FADS3, FAM107A,
FAM169A, FBL, FHL2, FJX1, FOXD1, FXYD5, G0S2, GABRP, GAL, GATAD2A, GLDC, GLIPR1, GPRC5A, GSPT1, HBD, HEATR1, HMGCS1, HMOX1, HOMER1, HSD17B2, HSPA8, IER5, IL6, IRAK1, ITGA6,
ITGB1BP1, JAK1, KANK1, KAZN, KHDRBS3, KIF2A, KLF4, KRT14, KRT17, KRT23, KRT81, LAMA3, LAMB3, LAMC2, LARP1, LBP, LCN2, LEP, LGALS4, LHFPL6, LPL, LRRC59, LTF, MAMLD1, MAPKAPK2,
MAPT, MBD2, MEAK7, MGLL, MLXIP, MMP7, MRPS30, MRTO4, MTDH, MYBL1, MYC, MYH11, NAA15, NIPA2, NOP16, NPY1R, NT5E, OLFM4, OPN3, OXSR1, OXTR, PABPC4, PCDH9, PFDN2, PFKFB3,
PIP, PLIN1, PLK1, PODXL, POLR3E, PPA1, PPRC1, PRKD3, PROM1, PTDSS1, PUM3, PUS7, QRSL1, RAP2A, RAP2B, RBM28, RBM34, RIOX2, RND3, RPIA, RRAD, RRAGD, RSL1D1, RUNX3, SACS,
SAP30, SATB2, SCAF8, SCGB1D2, SCGB2A2, SCRG1, SCUBE2, SEC62, SERPINB5, SFRP1, SLC19A2, SLC1A3, SLC25A32, SLC26A2, SLC2A1, SLC30A1, SLC39A6, SLC39A8, SLC7A1, SLC7A5, SMAD2, SORBS2, SOX9, SPRY2, SPTBN1,
SRPRB, SSBP2, STEAP3, STK10, STK24, SUV39H1, SYNM, TACC3, TCERG1, TCP1, TENM3, TEX10, TFF1, TFF2, TGFBR3, TIMM9, TIMP4, TNIP1, TOP2B, TP53BP2, TRIB3, TRIM29, TWIST1, TWNK, UAP1,
UCK2, UGCG, USP7, UTP3, VPREB3, VPS37B, VSIG4, VTCN1, WAPL, WDR3, WTAP, WWC1, XBP1, YTHDF1, ZBTB24, ZC3H13, ZFP36L2, ZMAT3, ZNF185

Down-regulated or lower (246):
FAM13A, DERA, SMARCA1, IFITM1, GSTP1, DPYSL3, MARCKSL1, PKIA, FUZ, TCEAL1, ALDH3A2, SEL1L3, RAD51AP1, CRIP1, ZNF93, MSMB, SDC2, IFI35, SELENOW, CTSA, RAB13, CLEC7A, DEFB1, IKBKE, PRRG4,
IFI6, DHFR, SNAP25, SKAP2, DNAJC12, FGFR3, CAPG, PLIN2, TNNT1, SVIL, CASP2, CLEC2B, HAL, RNF5, CAMK2N1, APOBEC3G, NUSAP1, QPCT, BANF1, AKR1C3, GAMT, PRDX2, AQP3, MX2, IFITM3,
TCEAL9, TPM2, TMEM14A, FYB1, SEMA4A, ERBB3, COL5A2, GNG10, MBOAT7, TARBP1, AAMDC, CD4, SPARC, GSTT1, SIRT3, FANCL, SYT1, MYL6B, TCTA, MYLIP, IFI44, FLOT1, VEGFA, SEZ6L2, FKBP3,
LY96, IL6R, NKX2-1, SLC47A1, ORAI3, GLRX, ALDOC, CD40, TMEM45A, ROGDI, ACADVL, CNP, RTP4, IMPA2, SERPINI1, THBS2, IFI44L, RNF130, RGS4, PCLAF, DDX60, CFI, BAD, NIPSNAP1, TBX3,
HOPX, ZSCAN31, SCAND1, RNF128, VCAN, CHMP5, GPRASP1, CCNE2, LGALS2, PLEKHB1, SELENBP1, SLC2A4RG, PSME1, LPAR6, GCHFR, TMEM14B, SAT1, IGFLR1, ALOX5AP, NDRG1, ID4, PCP4, KCNJ2, SST, TRIM2,
ZNF586, EPHX1, POLE2, RAB40B, ZBED8, CHGB, ID1, PRDX3, AKR7A2, RCBTB2, KCNJ15, PSMB9, SFTPA2, AHR, EPHX3, RANBP1, FXYD2, FBXO11, PRP4K, MAPKAPK3, PBLD, ZFPM2, SCNN1A, HPN, ZNF117,
LAMP5, SPOCK1, IFIT1, MAF, CTSH, GADD45G, MLLT11, TM7SF2, LSM2, PLAAT4, SULF1, ZNF160, PHYH, PHTF2, NREP, NPY, ATP6V1E1, LGALS3BP, TREM1, SMAD6, TUBA1A, ECHDC2, NPEPL1, SPOCK2, HNMT,
PAK1, PGD, DAZAP2, CKB, NBL1, ATXN1, CNPY3, ISG15, MEA1, ENO3, COXFA4L2, UCP2, OAT, ABHD4, TNFSF10, OAS1, IRF9, BMP4, PLOD2, CXADR, UBL5, MMP1, AIF1, COL5A1, ATAD2,
IDH2, WWTR1, LGR4, PPP1R13B, STXBP2, TCIM, BCL6, CDK2AP2, BGN, HEY1, CRIPT, COL3A1, SDC4, SLC16A3, VSNL1, KRT13, AMACR, MXRA5, CDK1, MDFIC, FTH1, LTBP3, POLD4, RHOBTB1, COL1A2,
SGK1, EFNA1, CA11, BEX3, IFT25, MCM5, RPA3, CTNNB1, PSPH, RNF167, CRLF1, GTPBP8, CBR3, CXCL10, CXCL9, NQO1, IKZF1, PCYOX1L, LITAF, SMCO4, GCAT
